Organism: Homo sapiens
Source: Harmonizome dataset Tahoe Therapeutics Tahoe 100M Perturbation Atlas
Set type: drug perturbation
Association: gene-drug perturbation associations by differential expression of gene following drug perturbation
Measurement: gene expression by RNA-seq

Increased expression (100):
CP, APOL1, MMP7, FNDC3B, SYNE2, MAML2, EFNA5, ARHGAP26, B2M, HLA-B, ZSWIM6, PITPNC1, LOC102724023, PTMA, SERPINA1, MT2A, ENO1, GBE1, TMC5, IGFBP3, DOCK5, IFI27, ADAM28, SMAD3, ZFP36L1,
RNF213, PLAT, PARP14, LCN2, IFIT2, TGM2, IFIT3, APLP2, HSP90AA1, EGR1, IRAK3, CAMK1D, ISG15, RAD51B, P4HA1, PCDH7, ANXA4, CMIP, CEMIP, PDE4D, KRT19, NRG3, HIVEP2, SAMD4A, CATSPERB,
C3, SLC5A3, BIRC3, EGLN3, IFITM1, HLA-A, EIF2AK2, PKM, MX2, IFI6, SPATS2L, HLA-E, MX1, PRKCA, CFLAR, TANC2, SLC12A2, SLC6A14, STAT3, NFKBIA, PLOD2, ESYT2, ST8SIA6, TM4SF1, IFITM3,
SP100, GBP2, TNFAIP2, GALNT2, NDRG1, VEGFA, RSAD2, PFKFB3, MRPS6, ATP1B1, GBP4, SGMS2, PARD3, MYO1E, TMTC2, TBC1D22A, AGAP1, ZMYND8, BABAM2, MT1E, MUC1, CFB, PMP22, SERPINB1, FAM107B

Decreased expression (100):
- HSPA5 (heat shock protein family A (Hsp70) member 5)
- ITGB1 (integrin subunit beta 1)
- EIF1 (eukaryotic translation initiation factor 1)
- NAMPT (nicotinamide phosphoribosyltransferase)
- TSC22D2 (TSC22 domain family member 2)
- RTN4 (reticulon 4)
- HIF1A (hypoxia inducible factor 1 subunit alpha)
- TMSB10 (thymosin beta 10)
- SPAG9 (sperm associated antigen 9)
- ASPH (aspartate beta-hydroxylase)
- HSP90B1 (heat shock protein 90 beta family member 1)
- ANXA2 (annexin A2)
- ACTG1 (actin gamma 1)
- MAP1B (microtubule associated protein 1B)
- LAMB3 (laminin subunit beta 3)
- SPTBN1 (spectrin beta, non-erythrocytic 1)
- VIM (vimentin)
- PLAU (plasminogen activator, urokinase)
- CTNND1 (catenin delta 1)
- GFPT1 (glutamine--fructose-6-phosphate transaminase 1)
- RBM39 (RNA binding motif protein 39)
- CANX (calnexin)
- RAPGEF2 (Rap guanine nucleotide exchange factor 2)
- RASA2 (RAS p21 protein activator 2)
- DHX15 (DEAH-box helicase 15)
- ARHGAP5 (Rho GTPase activating protein 5)
- AHNAK2 (AHNAK nucleoprotein 2)
- KDM3A (lysine demethylase 3A)
- OGA (O-GlcNAcase)
- TXNRD1 (thioredoxin reductase 1)
- LAMC2 (laminin subunit gamma 2)
- HMGA1 (high mobility group AT-hook 1)
- GARS1 (glycyl-tRNA synthetase 1)
- ABI1 (abl interactor 1)
- CALM2 (calmodulin 2)
- MYO5B (myosin VB)
- NEK7 (NIMA related kinase 7)
- SEMA4B (semaphorin 4B)
- AFF4 (ALF transcription elongation factor 4)
- PTPN12 (protein tyrosine phosphatase non-receptor type 12)
- HNRNPU (heterogeneous nuclear ribonucleoprotein U)
- WSB1 (WD repeat and SOCS box containing 1)
- MAL2 (mal, T cell differentiation protein 2)
- BTAF1 (B-TFIID TATA-box binding protein associated factor 1)
- LOC112694756 (uncharaterized LOC112694756)
- AP2B1 (adaptor related protein complex 2 subunit beta 1)
- UBE2D3 (ubiquitin conjugating enzyme E2 D3)
- TOP1 (DNA topoisomerase I)
- DCBLD2 (discoidin, CUB and LCCL domain containing 2)
- SH3KBP1 (SH3 domain containing kinase binding protein 1)
- CLIP4 (CAP-Gly domain containing linker protein family member 4)
- EREG (epiregulin)
- TMSB4X (thymosin beta 4 X-linked)
- MCTP1 (multiple C2 and transmembrane domain containing 1)
- CDC73 (cell division cycle 73)
- ADAM9 (ADAM metallopeptidase domain 9)
- PNPLA8 (patatin like domain 8, phospholipase A2)
- ELL2 (elongation factor for RNA polymerase II 2)
- BCL2L1 (BCL2 like 1)
- MARCHF6 (membrane associated ring-CH-type finger 6)
- SLC25A36 (solute carrier family 25 member 36)
- USP3 (ubiquitin specific peptidase 3)
- PJA2 (praja ring finger ubiquitin ligase 2)
- PGK1 (phosphoglycerate kinase 1)
- SMURF2 (SMAD specific E3 ubiquitin protein ligase 2)
- ACTN4 (actinin alpha 4)
- AKAP13 (A-kinase anchoring protein 13)
- CLTC (clathrin heavy chain)
- RAB1A (RAB1A, member RAS oncogene family)
- OSBPL9 (oxysterol binding protein like 9)
- AREG (amphiregulin)
- IRF6 (interferon regulatory factor 6)
- NPEPPS (aminopeptidase puromycin sensitive)
- CDK17 (cyclin dependent kinase 17)
- VCL (vinculin)
- YWHAZ (tyrosine 3-monooxygenase/tryptophan 5-monooxygenase activation protein zeta)
- CCNL1 (cyclin L1)
- FTL (ferritin light chain)
- FNBP1L (formin binding protein 1 like)
- ACTR3 (actin related protein 3)
- TFG (trafficking from ER to golgi regulator)
- POTEF (POTE ankyrin domain family member F)
- ATP11B (ATPase phospholipid transporting 11B (putative))
- SLC12A6 (solute carrier family 12 member 6)
- ALDH1A3 (aldehyde dehydrogenase 1 family member A3)
- THSD4 (thrombospondin type 1 domain containing 4)
- WIPF2 (WAS/WASL interacting protein family member 2)
- NPTN (neuroplastin)
- DDX5 (DEAD-box helicase 5)
- CAP1 (cyclase associated actin cytoskeleton regulatory protein 1)
- TP53BP2 (tumor protein p53 binding protein 2)
- SEMA3A (semaphorin 3A)
- MYH9 (myosin heavy chain 9)
- ARHGAP29 (Rho GTPase activating protein 29)
- RBPJ (recombination signal binding protein for immunoglobulin kappa J region)
- RAD21 (RAD21 cohesin complex component)
- OCIAD2 (OCIA domain containing 2)
- KIF5B (kinesin family member 5B)
- ERRFI1 (ERBB receptor feedback inhibitor 1)
- TMEM123 (transmembrane protein 123)

Gene list: Belumosudil (mesylate)_CFPAC-1
Belumosudil (mesylate) perturbation in CFPAC-1 cell line (Tahoe Therapeutics)
